Organism: Homo sapiens
Source: Enrichr library LINCS L1000 Chem Pert
Set type: genes differentially expressed after treatment with a drug or compound
Resource: https://clue.io/

Up-regulated or higher (73):
- CBLL1 (Cbl proto-oncogene like 1)
- PLXNB2 (plexin B2)
- AKAP13 (A-kinase anchoring protein 13)
- RIPOR1 (RHO family interacting cell polarization regulator 1)
- NPEPL1 (aminopeptidase like 1)
- NR3C2 (nuclear receptor subfamily 3 group C member 2)
- RPAP1 (RNA polymerase II associated protein 1)
- DNASE2 (deoxyribonuclease 2, lysosomal)
- XIST (X inactive specific transcript)
- NR3C1 (nuclear receptor subfamily 3 group C member 1)
- STX1A (syntaxin 1A)
- RPA1 (replication protein A1)
- ATP6V0A1 (ATPase H+ transporting V0 subunit a1)
- ZBTB24 (zinc finger and BTB domain containing 24)
- LOC100170939
- REEP4 (receptor accessory protein 4)
- MARF1 (meiosis regulator and mRNA stability factor 1)
- FRMPD1 (FERM and PDZ domain containing 1)
- TBC1D1 (TBC1 domain family member 1)
- TGM2 (transglutaminase 2)
- CHCHD7 (coiled-coil-helix-coiled-coil-helix domain containing 7)
- HAVCR1 (hepatitis A virus cellular receptor 1)
- DTX2 (deltex E3 ubiquitin ligase 2)
- CAPN9 (calpain 9)
- INPP5B (inositol polyphosphate-5-phosphatase B)
- JAG2 (jagged canonical Notch ligand 2)
- LHFPL6 (LHFPL tetraspan subfamily member 6)
- PRAMEF11 (PRAME family member 11)
- CACNA1I (calcium voltage-gated channel subunit alpha1 I)
- RENBP (renin binding protein)
- ITIH4 (inter-alpha-trypsin inhibitor heavy chain 4)
- IL16 (interleukin 16)
- TRPM3 (transient receptor potential cation channel subfamily M member 3)
- CADM4 (cell adhesion molecule 4)
- IQGAP1 (IQ motif containing GTPase activating protein 1)
- KRT31 (keratin 31)
- TMEM161A (transmembrane protein 161A)
- WASHC3 (WASH complex subunit 3)
- OPRPN (opiorphin prepropeptide)
- CPSF7 (cleavage and polyadenylation specific factor 7)
- AAK1 (AP2 associated kinase 1)
- LIMCH1 (LIM and calponin homology domains 1)
- ACAA2 (acetyl-CoA acyltransferase 2)
- APOOL (apolipoprotein O like)
- MAP3K7 (mitogen-activated protein kinase kinase kinase 7)
- DBP (D-box binding PAR bZIP transcription factor)
- NR4A3 (nuclear receptor subfamily 4 group A member 3)
- OR10J1 (olfactory receptor family 10 subfamily J member 1)
- AFF1 (ALF transcription elongation factor 1)
- CLCNKB (chloride voltage-gated channel Kb)
- AGER (advanced glycosylation end-product specific receptor)
- KCNQ2 (potassium voltage-gated channel subfamily Q member 2)
- ITPR1 (inositol 1,4,5-trisphosphate receptor type 1)
- DCAF11 (DDB1 and CUL4 associated factor 11)
- PSMD10 (proteasome 26S subunit, non-ATPase 10)
- ZFAND5 (zinc finger AN1-type containing 5)
- IGHM (immunoglobulin heavy constant mu)
- ABCE1 (ATP binding cassette subfamily E member 1)
- IGSF3 (immunoglobulin superfamily member 3)
- DTNA (dystrobrevin alpha)
- KERA (keratocan)
- RELB (RELB proto-oncogene, NF-kB subunit)
- ITGB2 (integrin subunit beta 2)
- ACKR4 (atypical chemokine receptor 4)
- IL27RA (interleukin 27 receptor subunit alpha)
- RREB1 (ras responsive element binding protein 1)
- CDK10 (cyclin dependent kinase 10)
- NPM1 (nucleophosmin 1)
- CCDC7 (coiled-coil domain containing 7)
- NOC2L (NOC2 like nucleolar associated transcriptional repressor)
- PTMA (prothymosin alpha)
- ATOSB (atos homolog B)
- OAT (ornithine aminotransferase)

Down-regulated or lower (143):
- CLINT1 (clathrin interactor 1)
- DAG1 (dystroglycan 1)
- NMT1 (N-myristoyltransferase 1)
- CHI3L1 (chitinase 3 like 1)
- IFNA2 (interferon alpha 2)
- NUDT21 (nudix hydrolase 21)
- FOXG1 (forkhead box G1)
- FTCD (formimidoyltransferase cyclodeaminase)
- MNAT1 (MNAT1 component of CDK activating kinase)
- MTERF3 (mitochondrial transcription termination factor 3)
- FCER1G (Fc epsilon receptor Ig)
- ADAM23 (ADAM metallopeptidase domain 23)
- SIKE1 (suppressor of IKBKE 1)
- SLC35A1 (solute carrier family 35 member A1)
- ABCF1 (ATP binding cassette subfamily F member 1)
- NOSIP (nitric oxide synthase interacting protein)
- ARID3B (AT-rich interaction domain 3B)
- ART1 (ADP-ribosyltransferase 1)
- RAD51C (RAD51 paralog C)
- ZNF586 (zinc finger protein 586)
- MELK (maternal embryonic leucine zipper kinase)
- STAT3 (signal transducer and activator of transcription 3)
- BFAR (bifunctional apoptosis regulator)
- JPT2 (Jupiter microtubule associated homolog 2)
- ABCA6 (ATP binding cassette subfamily A member 6)
- GADD45A (growth arrest and DNA damage inducible alpha)
- CYP2A7 (cytochrome P450 family 2 subfamily A member 7)
- RAC2 (Rac family small GTPase 2)
- GOLPH3L (golgi phosphoprotein 3 like)
- CEP85 (centrosomal protein 85)
- CLEC4M (C-type lectin domain family 4 member M)
- CAPZB (capping actin protein of muscle Z-line subunit beta)
- CCDC40 (coiled-coil domain 40 molecular ruler complex subunit)
- ALX3 (ALX homeobox 3)
- EML3 (EMAP like 3)
- CA12 (carbonic anhydrase 12)
- XPO7 (exportin 7)
- FLOT1 (flotillin 1)
- LPGAT1 (lysophosphatidylglycerol acyltransferase 1)
- SLC22A1 (solute carrier family 22 member 1)
- IGHM (immunoglobulin heavy constant mu)
- PRKAR1B (protein kinase cAMP-dependent type I regulatory subunit beta)
- PSIP1 (PC4 and SRSF1 interacting protein 1)
- EGFR (epidermal growth factor receptor)
- CNOT4 (CCR4-NOT transcription complex subunit 4)
- ABCD2 (ATP binding cassette subfamily D member 2)
- CREBZF (CREB/ATF bZIP transcription factor)
- STAT5B (signal transducer and activator of transcription 5B)
- CSN3 (casein kappa)
- CST1 (cystatin SN)
- CCR9 (C-C motif chemokine receptor 9)
- SSTR3 (somatostatin receptor 3)
- DNAL4 (dynein axonemal light chain 4)
- KIF14 (kinesin family member 14)
- BID (BH3 interacting domain death agonist)
- PCM1 (pericentriolar material 1)
- ZNHIT2 (zinc finger HIT-type containing 2)
- CASP6 (caspase 6)
- CENPC (centromere protein C)
- LMO4 (LIM domain only 4)
- CENPI (centromere protein I)
- DEPDC1 (DEP domain containing 1)
- SKIC2 (SKI2 subunit of superkiller complex)
- COPS7A (COP9 signalosome subunit 7A)
- TP53BP1 (tumor protein p53 binding protein 1)
- EED (embryonic ectoderm development)
- ETV7 (ETS variant transcription factor 7)
- ACO2 (aconitase 2)
- SH3BP5 (SH3 domain binding protein 5)
- FKBP4 (FKBP prolyl isomerase 4)
- KLHL21 (kelch like family member 21)
- HFE (homeostatic iron regulator)
- ARL4D (ARF like GTPase 4D)
- ZNF783 (zinc finger protein 783)
- HSPH1 (heat shock protein family H (Hsp110) member 1)
- CPN2 (carboxypeptidase N subunit 2)
- CYLD (CYLD lysine 63 deubiquitinase)
- MAP2K5 (mitogen-activated protein kinase kinase 5)
- LYRM1 (LYR motif containing 1)
- CDV3 (CDV3 homolog)
- EVL (Enah/Vasp-like)
- FLJ42627 (uncharacterized LOC645644)
- MVB12B (multivesicular body subunit 12B)
- AMDHD2 (amidohydrolase domain containing 2)
- CCNT2 (cyclin T2)
- BLOC1S1 (biogenesis of lysosomal organelles complex 1 subunit 1)
- AGPAT4 (1-acylglycerol-3-phosphate O-acyltransferase 4)
- GDNF (glial cell derived neurotrophic factor)
- RECK (reversion inducing cysteine rich protein with kazal motifs)
- TMCO1 (transmembrane and coiled-coil domains 1)
- ANKRD36BP2 (ankyrin repeat domain 36B pseudogene 2)
- ASIC2 (acid sensing ion channel subunit 2)
- H4C4 (H4 clustered histone 4)
- C8A (complement C8 alpha chain)
- PHGDH (phosphoglycerate dehydrogenase)
- LIPA (lipase A, lysosomal acid type)
- CD163 (CD163 molecule)
- ABCA5 (ATP binding cassette subfamily A member 5)
- CCNF (cyclin F)
- CARMIL1 (capping protein regulator and myosin 1 linker 1)
- AMACR (alpha-methylacyl-CoA racemase)
- CALM1 (calmodulin 1)
- JADE2 (jade family PHD finger 2)
- DCAF8 (DDB1 and CUL4 associated factor 8)
- GJB1 (gap junction protein beta 1)
- ELOVL5 (ELOVL fatty acid elongase 5)
- DDB2 (damage specific DNA binding protein 2)
- CTF1 (cardiotrophin 1)
- PTK2B (protein tyrosine kinase 2 beta)
- DMAC2L (distal membrane arm assembly component 2 like)
- GTF3C5 (general transcription factor IIIC subunit 5)
- ARID5B (AT-rich interaction domain 5B)
- CENPM (centromere protein M)
- ADH5 (alcohol dehydrogenase 5 (class III), chi polypeptide)
- HEG1 (heart development protein with EGF like domains 1)
- DERA (deoxyribose-phosphate aldolase)
- GOSR2 (golgi SNAP receptor complex member 2)
- DNM1 (dynamin 1)
- ZSCAN12 (zinc finger and SCAN domain containing 12)
- BHLHE40 (basic helix-loop-helix family member e40)
- ZNHIT6 (zinc finger HIT-type containing 6)
- GBX2 (gastrulation brain homeobox 2)
- ASGR2 (asialoglycoprotein receptor 2)
- DCP1A (decapping mRNA 1A)
- HLA-C (major histocompatibility complex, class I, C)
- NNT (nicotinamide nucleotide transhydrogenase)
- CHIC2 (cysteine rich hydrophobic domain 2)
- ADCY10 (adenylate cyclase 10)
- HCN2 (hyperpolarization activated cyclic nucleotide gated potassium and sodium channel 2)
- CD6 (CD6 molecule)
- ZNF79 (zinc finger protein 79)
- BCR (BCR activator of RhoGEF and GTPase)
- HCG4B (HLA complex group 4B)
- AICDA (activation induced cytidine deaminase)
- ICAM1 (intercellular adhesion molecule 1)
- CA4 (carbonic anhydrase 4)
- DNAJC2 (DnaJ heat shock protein family (Hsp40) member C2)
- JMJD6 (jumonji domain containing 6, arginine demethylase and lysine hydroxylase)
- CCND3 (cyclin D3)
- ADRB3 (adrenoceptor beta 3)
- ARRB2 (arrestin beta 2)
- HDAC6 (histone deacetylase 6)
- CCDC33 (coiled-coil domain containing 33)

Set: CPC014 A375 6H-BRD-A11702965-10.0
